Mettl3 Embryonic stem cells knockout GSE61997
Mus musculus, Enrichr library RNA-Seq Disease Gene and Drug Signatures from GEO

Study: GSE61997
Set type: genes differentially expressed between conditions of a GEO RNA-seq study
Resource: http://www.ncbi.nlm.nih.gov/geo/

Up-regulated or higher (498):
Topors, Usp24, Mtcl1, Ckap5, Phf3, Lrrc31, Plekhf2, Ptgfrn, Klhl42, H2af-ps2, Dnajb1, Prep, Timm17a, Hmgxb4, Rps29, Mesd, Phlda3, Eef2, Ctsa, Gdf3, Mrfap1, Mlec, Gm3052, Macf1, Pdia3,
Pwwp3a, Hnrnpa0, Usp47, Rpl18a, Sec16a, Kpna2rt, Alpl, H6pd, Son, Tatdn2, Mycn, Foxo3, Cep170b, Hspd1, Ifitm3, Fam32a, Phrf1, Ftl1, Ldb1, Ccdc93, Ncoa4, mt-Co2, Nid1, Ddx20, Dbf4,
Ywhah, Ahcyl, Cog8, Tomm22, Arvcf, Rps15a, Rab11fip1, Sde2, Capn2, Hnrnpf, Rps16, Tacc2, Zfp292, Cstf1, Sfn, Bpnt2, Carnmt1, Rnf169, Bax, Nacc1, Mid1, Creb5, Grwd1, Plec, H4c9,
Mgat2, Zc3h15, Pnp, Zbtb10, Fgfr1, Sdc1, Rbm17, Ahsa1, Nomo1, Spp1, H2az1, Dync1h1, Itgb1, Hnrnpa2b1, Wbp11, Pakap, Gm15459, Phax, Rpl3-ps1, Igf2r, Larp1, Gm17131, Pus1, Glul, Rps20,
Atg101, Wtap, Mcl1, Fbxo28, Kank2, Hmgb2, Ipmk, mt-Atp8, Rps3a2, Plxnb2, Timm8a1, Senp6, Cdca4, G3bp2, Sap30bp, Ppm1g, Arih2, Chchd4, Lama5, Anp32b, Rtkn, Rdx, Slc38a6, Knop1, Zbtb44,
Avpi1, Dyrk3, Klhl13, Noct, Nop2, Ostf1, Qrich1, Adap1, Hmga1, Rbmxl1, Wapl, Nop10, Ccnl2, Mfsd1, Lima1, Tubb4b, Ifitm1, Ythdc1, mt-Nd3, Tbcc, Npr3, Gna12, Arf6, Keap1, Ccdc117,
Gpatch4, Trp53bp1, mt-Nd4, Klf2, Nucleolin, Ahnak2, Fbxl5, Tmem11, Tysnd1, Pelo, Rab11fip5, Tet2, Mak16, Mrpl15, Ptch1, Irf2bpl, Zmynd8, mt-Nd2, Coa7, Plk2, Kdm5b, Psap, Gtf2h1, H1f0, Tanc1,
Grsf1, Ercc4, Zfp106, Rsl1d1, Pmm1, Tk1, Pgd, Ajuba, Fbrsl1, Hspg2, Eif4a2, Chpf, Sema4b, Tigar, Trim8, Dlg5, Rpsa, Nme1, Abt1, Zswim1, Adnp2, Ccng1, Strap, Tfcp2l1, Tprn,
Gtf3c1, Sulf2, Trak1, Itgb5, mt-Cytb, Rbpj, Tle3, Qki, Flnb, Ppp4r3a, Mrpl43, Setdb1, Lars2, Hic2, Pcbp1, Nopchap1, Gtse1, Map4k4, Tpm1, Sack1d, Tjp2, Notch2, Klf9, Rpl36al, Nsd1,
Kank3, Eif3a, Eif4ebp1, Psmd7, Srrm2, Hspb8, Arid1a, Fus, H1f2, Aff1, Ly75, Dst, D030056L22Rik, Psrc1, Esrrb, Spr, Cmtm7, Ranbp3, Rai14, Klf4, Ddx47, Polr1d, Degs1, mt-Nd1, Aen,
Dynll1, Qsox2, mt-Nd5, Nxt1, Tbc1d10b, Spin1, Erdr1x, Mdm2, Rbm15, Sh3tc1, Exoc4, Akap12, Map3k4, Sdc4, Rbm3, Tpm3, Mocs3, Mapk1ip1l, Ppm1b, Ssrp1, Mrpl46, Sh3bp4, Rrp15, Gnas, Ythdf1,
Rps16-ps2, Med13l, Rps19, Cdv3, Ehmt2, Prrc2b, Col1a2, GM21962, Plin3, Sh3pxd2a, Pnpla8, Cdk9, Dmwd, Slc61a1, Nup153, Csnk1e, Rnf7, Mrps2, Mrpl12, Rps27l, Rpl12, Clstn1, Gjb3, Gm45038, Otud1,
Serpinh1, Dnaja1, Tmem64, Epop, L1td1, Ubc, Exo1, Grin1, Washc2, Kpna6, Dnaja2, Nod1, Ddx17, Gadd45gip1, GM20390, Sptbn1, Birc6, Rnd3, Aebp2, Ehd1, Fat1, Ran, Txnl4a, Ythdf2, Stk35,
Polr1b, Ntn1, Trio, Fhip1b, Pja1, Rps18, Usp10, N4bp1, Dnajb6, Trim27, Pprc1, Ninl, Tmem132a, Iqgap1, Sorl1, Gaa, Eif4g2, Nup50, Mga, Rpl39, Kat6b, Bcor, Ctsd, Fth1, Cdca5,
Fnip2, Pex13, Eef1a1, 4930453N24Rik, Nup62, Sox2, Mybbp1a, Atmin, Zfp518b, Cnot12, Plxna1, Rbm15b, Ahnak, Snx18, Gm10359, Socs6, Mrpl51, Tbc1d8, Gm42669, Rlim, Dnttip2, H2bc8, Ptpn14, Syne2, Zkscan17,
Peg10, Apex1, Tdrp, Arid1b, Rplp0, Gapdh, Nfe2l2, Rragd, Hspa5, Basp1, Ttll4, Rest, Tpst2, Ywhag, Tnrc18, Ctbp2, Golga4, Utrn, Plcl2, Lamc1, Rpl10l, Timm23, Kctd3, Col3a1, Adgra3,
Gm42927, Grpel2, Pign, Cdh1, Kirrel1, Tor1aip2, Uqcrfs1, Irf2bp2, Rps8, Chd8, St14, Nhsl3, Eif1a, Pop1, Msh6, Trh, H1f3, mt-Atp6, Mrpl17, Dnajc11, Thap12, Smg5, Fen1, Nop56, Lrpap1,
Cpe, Umps, Dapk1, Zfp553, Elf3, Riox1, C1qbp, Tuba4a, Rbbp6, Cbr3, Jakmip1, Trim35, Ak4, Gm12671, Chtf8, Myo10, Rpl21, Hnrnpr, Ak1, Thumpd1, Hsp90aa1, Snrnp200, Fkbp9, Atp1a1, Ankrd40,
Ube2o, Rrs1, Bysl, Tmem43, Wnk1, Cdca2, Rpp25l, Hs6st1, Tomm5, Gna13, Utp20, Rps7-ps3, Gemin4, Cldn4, Wdr35, Pdpn, Ezr, Actb, Rev1, Gpr107, Ski, Eif4g1, Cdc34, Tcf20, Lamp1,
Dag1, Phf20, Sfrp1, Crebzf, Rapgef1, A4galt, Smad7, Atp1b3, Spint1, Ptp4a3, Pdzd4, Hjurp, Sf3b3, Rps4l, Slc8b1, Taf5l, Adipor2, 2510039O18Rik, Nfatc2ip, Nolc1, Dhx30, Mcm3ap, Naa30

Down-regulated or lower (497):
Zfp998, Bltp2, Selenoh, Aars1, AC149090, Acat2, Acly, Actl6a, Actr2, Adh5, Ahcy, Akr1b1, Aldoa, Anapc5, Anxa6, Ap2m1, Apoe, Arcn1, Ash2l, Asns, Ass1, Atp2a2, Atp5f1a, Atp5f1b, Atp5f1c,
Atp5mc1, Atp5pb, Atp5pd, Atrx, B4galt6, Bcam, Bclaf1, Bex4, Brca1, Bsg, Btf3, Bub1, Calcoco2, Calm1, Calm2, Calr, Cand1, Canx, Cars1, Cbx1, Cbx5, Cbx7, Ccdc107, Ccnb1, Ccnd3,
Cct2, Cct3, Cct4, Cct5, Cct7, Cct8, Cdc20, Cebpz, Chchd10, Chchd2, Chd4, Chtf18, Ckb, Clic4, Clta, Cltc, Cnot1, Coil, Col18a1, Copa, Copb2, Cox7b, Cripto, Csde1, Csnk1a1,
Csrp2, Ctnna1, Cyb5r3, Cyc1, Cyp51, Dap3, Dazap1, Ddb1, Ddx39a, Ddx3x, Dhx40, Dnah8, Dnmt1, Dnmt3l, Dppa5a, Dstn, Dusp9, Eef1d, Eef1g, Eif2b5, Eif2s2, Eif3c, Eif3d, Eif3e, Eif3i,
Eif3k, Eif3l, Eif4a-ps4, Eif4a1, Eif4a3, Eif5a, Elob, Elovl6, Eno1, Epcam, Eprs1, Etf1, Etnk1, Ewsr1, Fabp3, Fads1, Fanci, Fasn, Fau, Fdps, Fkbp3, Fkbp4, Fkbp5, Ftsj3, Fxr2,
G3bp1, Galk1, Gars1, Gart, Gcat, Gldc, Glo1, Glud1, Gm10123, Gm10163, Rps18-ps6, Gm10275, Rps18-ps5, Gm13394, Gm15500, Gm15501, Gm21769, Gm29216, Gm4631, Gm6311, Gm7336, Gm8730, Gm9531, Gm9625, Gnl3l,
Gpa33, Gpx4, Gsta4, H1f1, H1f5, H2ac11, H2ac13, H2ac15, H2ac20, H2ac25, H2ac4, H2ac6, H2ax, H2bc11, H2bc12, H2bc14, H2bc15, H2bc3, H2bc4, H2bc18, H3f3a, H3f3b, H3c1, H3c10, H3c2,
H3c3, H3c7, H3c8, H4c1, H4c11, H4c12, H4c16, H4c2, H4c3, H4c8, Hap1, Hat1, Hdac1, Hdgfl2, Heatr1, Hells, Herc4, HIST1H2AP, H4c18, H2ac18, H2ac19, H3c13, H3c15, Hk2, Hmces,
Hmga1b, Hmgcs1, Hmmr, Hnrnpa1, Hnrnpab, Hnrnph1, Hnrnpl, Hsp90b1, Hspa4, Hspa8, Hspa9, Hspb1, Huwe1, Iars1, Idh1, Idh2, Idh3g, Ift46, Igfbp2, Impdh2, Insig1, Ipo5, Jam2, Kars1, Kntc1,
Kpna2, Kpnb1, Lactb2, Lama3, Lars1, Lbr, Ldha, Llgl2, Lmnb1, Lrrc59, Luc7l, Marcksl1, Mars1, Mcf2, Mcm2, Mcm3, Mcm5, Mcm6, Mcm7, Mdh1, Mdm4, Mfge8, Mif, Mkrn1, Mlf2,
Morc1, Morf4l2, Msh2, mt-Co1, mt-Co3, Mt2, Mtch2, Mtf2, Mthfd1, Mybl2, Mylpf, Myl6, Naca, Nampt, Nars1, Nasp, Nbr1, Ncapg, Ndufa7, Ndufv1, Nedd4, Nid2, Nme2, Nmnat2, Nono,
Npm1, Nsf, Nudc, Nup107, Nup188, Nup85, Nynrin, Oaz1, Odc1, Odf2, Ooep, Osgep, P4hb, Pabpc4, Park7, Parp1, Pcna, Pcnt, Pdia6, Pebp1, Pecam1, Pfas, Pfkl, Pfkp, Pfn1,
Pgam1, Pgk1, Phb1, Gpi1, Pkm, Pold1, Pold2, Polr2b, Ppa1, Ppia, Ppp1ca, Ppp1cc, Prc1, Prdx1, Prmt7, Psat1, Psma2, Psma7, Psmb3, Psmb4, Psmb6, Psmb7, Psmc1, Psmc4, Psmc5,
Psmd1, Psmd13, Psmd2, Psmd3, Psmd4, Psmd8, Psme4, Ptges3, Ptma, Qars1, Rab1a, Rab5c, Rack1, Raly, Rbbp4, Rbmxl2, Rcc2, Rcn1, Rcor2, Rhox5, Rnf17, Rpa1, Rpl10-ps3, Rpl10a, Rpl11,
Rpl13, Rpl13a, Rpl14-ps1, Rpl15, Rpl17, Rpl18, Rpl19, Rpl23, Rpl23a, Rpl24, Rpl26, Rpl27, Rpl27-ps3, Rpl28, Rpl28-ps1, Rpl3, Rpl35a, Rpl36, Rpl36a, Rpl37a, Rpl38, Rpl4, Rpl6, Rpl7, Rpl7a,
Rpl8, Rpl9, Rplp1, Rps10, Rps11, Rps12-ps3, Rps13, Rps15, Rps17, Rps2, Rps2-ps10, Rps23, Rps24, Rps26, Rps27a, Rps3, Rps3a1, Rps4x, Rps5, Rps6, Rps6ka1, Rps7, Rps9, Rpsa-ps10, Rrbp1,
Rsrp1, Rtn4, Ruvbl2, Sars1, Sart1, Scd1, Scd2, Scpep1, Sdha, Set, Sf3b1, Shmt1, Shmt2, Sinhcaf, Skp1, Slc1a5, Slc20a1, Slc25a39, Slc25a5, Slc2a1, Slc2a3, Slc38a4, Slc3a2, Slc7a3, Smarca4,
Smc3, Smtnl2, Snd1, Snx5, Sod1, Sparc, Sptan1, Sqstm1, Srebf2, Srrt, Srsf1, Srsf5, Stip1, Stmn1, Stmn2, Sumo2, Supt5, Suz12, Sympk, Taldo1, Tars1, Tasor, Tbc1d13, Tbcd, Tbl3,
Tcl1, Tcp1, Tcte2, Tfrc, Thbs1, Timeless, Tkt, Tle5, Tm7sf3, Tmbim6, Tmem72, Tmsb10, Tmsb4x, Top2a, Tpm3-rs7, Trim28, Trim37, Trip12, Tsc22d1, Tuba1a, Tuba3a, Tubb2b, Txnip, Txnrd1, Uba1,
Uba2, Uba52, Ubald2, Ubb, Ube2s, Ubr5, Uchl1, Upp1, Uqcrc1, Usp7, Usp9x, Vars1, Vcp, Vdac1, Xpo1, Xrcc5, Ybx1, Ywhae, Ywhaq, Zc3hav1, Zfp42, Zfp57
